K562 DIVALPROEX SODIUM 10UM 24H
Homo sapiens, Enrichr library Sciplex Drug Perturbation Signatures 2025

Set type: genes differentially expressed after treatment with a drug or compound
Resource: https://jaspar.elixir.no/

Up-regulated or higher (499):
GNA11, NT5C3A, GNL3L, NFIA, TFDP2, SEPTIN7, CDK12, CHD1, SFTPA2, CLCN3, TRRAP, TRIM56, RNF216, SIRAL2, PHF14, ERC1, SMARCC2, APPBP2, FBXW7, LCORL, BUB1, SLC24A4, UBXN4, CCDC93, MACF1,
FKBP15, RHOG, EEF2, UFD1, EZR, TCF12, YTHDC1, LASP1, RPS6KC1, NAT10, PCM1, ANKRD28, INTS2, ZKSCAN1, CD47, PIGL, SLC2A3, SERPINH1, GLUL, CORO2A, WWP1, LTBP4, NAP1L1, NCOR2, CTCFL,
RARS2, VPS41, GSTO1, ARMC8, RBBP6, HBG2, NIBAN1, ZNF721, HBE1, ZNF83, CST3, AFG1L, RTN4, PTRH2, LRCH3, ANKS1A, NUP98, FAF1, DEK, MMAB, LOC112694756, MYO19, RLF, KCNH2, PPP1R12B,
KIAA0319L, SKIC3, KIAA1958, POLR2B, RUNX1, PSMD14, USP12, PIP4K2A, PARK7, HERC1, NDUFS1, MPZL1, BICD1, CNST, ITCH, DNAJB14, MAPKAPK2, CCT4, ARID2, CALU, TIMP1, TRIM33, PTDSS1, TMEM41A, HIP1,
VPS54, HSP90AA1, KRT18, ADGRE5, GMEB1, KIAA0586, ATP1A4, GOLIM4, AHI1, DRC8, SLC35F2, GRB10, SIK2, CLASP1, SCAMP2, ZNF407, DDB1, TXNRD1, SOX6, TCF19, TRIM65, SLC25A21, PI4KA, FTL, MYO3B,
PRRC2C, BRCA1, RPL11, UBA52, LNPEP, RAD51B, WAC, HSPD1, PPP1R9B, TRIM4, E2F3, TYK2, PTPN1, CDC45, CD53, STXBP5, GOLM2, RAB3GAP2, HADHA, VPS52, RAPGEF1, EDF1, TANC2, APOC1, GOLGA1,
SRRM1, SCMH1, SUZ12, LATS1, DAG1, PLCB1, SEC61A1, FTH1, OBSCN, THRAP3, RPS8, PHGDH, LRP10, RPS20, STEAP1B, STX12, SCAND3, AHNAK, RNF149, POLA1, RAB1A, PRDM2, SETX, KIF18B, HMMR,
ARID1A, SLC25A17, CDK11B, PRR11, DOT1L, RPL10A, LCOR, AFG2A, NUCB1, ECE1, BSG, DEPDC5, PARD3B, ATP5MC1, HMGB1, ADH5, ANP32A, PRDX5, CUX1, KCMF1, TPK1, MEGF9, BAG2, GALNT15, POLR1B,
LRRFIP1, PSMB5, COG5, BNIP3L, SH3BGRL3, ELAPOR2, RORA, LMAN1, MKLN1, NVL, CMTM6, AAK1, RAB7A, CRADD, PPP1CC, TM9SF3, ZNF106, NUCB2, AMFR, EIF2B4, USP9X, CALR, FBXL13, GABRG3, CAPRIN1,
CPSF1, LMNA, SPRED2, PKIB, TRMT61B, TNKS2, CLIP1, MCM8, ILKAP, FBXO42, MED13L, URI1, SQSTM1, WDR4, EVI5, IQGAP1, DCUN1D1, KTN1, HILPDA, APOE, MBD5, ATG5, UNK, STIL, ARHGAP24,
ROCK2, HERC4, CHCHD10, SLC25A36, KIF5B, EPRS1, SUMO2, TUBB, THOC2, R3HDM1, FBXO34, BRINP3, YWHAB, PRAME, CD44, KANTR, GAPDH, SLC31A1, CAMKMT, VARS1, UBE2H, ANAPC16, SPIDR, BIRC6, SIPA1L3,
PGPEP1, SRPK2, UBB, KANSL1, NR2F2, RSRP1, SERBP1, ANK3, ZRANB3, PPHLN1, CHD4, FAM78A, LRBA, DIAPH1, UBE2L3, GLO1, PFN1, LRIG1, SEMA3A, PLEKHB2, PPP6R1, CRTC3, TUBA1B, PRKDC, MACROD1,
BTNL9, NUMB, PPP1CB, VPS53, TYW1B, AP3D1, HDLBP, NEK9, SH2D3A, ZFP36L2, WEE1, CCSER2, EFL1, RNASE1, WAPL, TTC33, CELF1, FAM193B, GCLC, CARD11, PHF21A, MAPK8, DDX42, CDC14A, CENPK,
EZH2, ARHGAP18, RPL3, SNX25, ANKIB1, OLA1, ADGRB3, XPR1, IMMT, AGPAT4, DST, NRXN3, SMC1A, PICALM, FNIP2, CREG1, GNB1, TNFAIP8, JMJD1C, CASS4, UTRN, KIAA1328, ENO1, LIN52, DPY19L4,
RFC3, ARAP3, RACK1, SRP72, SMYD4, LARS1, ACSL4, TBCA, KIF2A, RAB28, GPC5, ZCCHC4, IL27RA, NFYC, MAP3K4, CHD6, RRBP1, USP34, RPL15, MAST2, ERBIN, USP47, ZNF326, ERC2, CTDSPL,
SNAP29, ABL2, VIM, ATM, CBFB, LCA5L, HBA1, SLC25A12, MTX2, PKP4, ADAMTS14, SLC11A2, NGLY1, ATL2, ATF6, C2CD3, HNRNPD, EMC3, TMEM41B, BRIP1, DHCR7, MICALL2, QTMAN, HDAC8, RSL1D1,
TPT1, NUP54, UBTF, RPAP2, SORBS1, MTDH, POGZ, XPO1, CBX5, PLCL1, PRKCA, KYAT3, EXOC6, CLASP2, SAMD4A, SMC4, CLSTN1, SHQ1, GALNT2, FNDC3B, ATP2A2, USP1, MFGE8, AATF, ZC3HAV1,
RAB3GAP1, FAHD2B, DOCK9, MAP4K3, STIM1, NUP160, TRIM27, SUPT20H, FNDC3A, CR1L, BACH2, IRF2BP2, NBEAL1, CEP290, POFUT3, TRAM1, USP14, TUT4, RAPGEF2, PAXBP1, KCNQ5, TGFB1, MAST3, ZNF638, ASPM,
SAE1, HDAC4, MCU, CAPZB, WDR36, TUBA1C, SORT1, AHCTF1, CTTN, DPY19L1, TLK1, ZBTB4, ANAPC5, ODR4, SLC35F5, TMEM87A, LNPK, CYFIP1, DCAF6, SLC38A9, CSNK1A1, FYB1, UQCRH, GLS2, LRIF1,
CFAP70, USP48, PARVB, AHCYL2, EPAS1, TET3, UBE2D2, LTBP1, LBR, VPS13C, UBAP2, TPX2, SSH2, DLG1, PTPRJ, EIF2S2, SLC39A11, RMND1, DENND5A, RABEP2, POTEF, HADHB, MICU1, TMSB10

Down-regulated or lower (498):
CTCF, ZFX, AGO1, CAVIN1, AKAP9, MSI2, NIPBL, FKBP5, RABGAP1L, VPS4B, DENND4A, GOLPH3, SPTB, PAPSS1, KHSRP, PTPN7, P3H1, TOP2B, AGAP3, SUSD1, ECPAS, PDE4D, EGLN1, STK40, FAM193A,
ENSA, ERCC8, TMEM135, GDNF, TAC4, TIAM2, PSMA4, ABCC5, FBXL20, CCDC150, ST6GAL1, GABRE, FBXO28, SLF1, PDCD6IP, NFAT5, VPS26A, ZBTB11, CBR4, RNF217, AHDC1, SNF8, NSD1, RETREG3, ATXN2,
SSBP1, MARCHF6, SLMAP, ABHD5, FAM13B, PITX1, ZFPM2, PPM1E, AFF4, SENP5, SLC7A6, ELOF1, CREB3L1, TANK, PMEPA1, PSMD8, MTHFD1L, KMT2E, FAF2, ELOVL6, KLHL22, CYP20A1, KPNA6, MICAL2, ZZZ3,
WWC2, SUMF2, SPG11, ARID4B, FYCO1, TNKS, MXI1, SH3GLB1, MEIOB, ATAD3A, MARCHF3, ADGRV1, ARF4, ATP2C1, HELLS, LIN9, TAF15, HNRNPR, FRMD3, CNOT4, SMG1, B3GALNT2, VMP1, TTC7B, KDM5A,
CHST11, MTMR3, MRPS27, USP15, DYNLL1, PRKCB, MYEOV, RB1CC1, SMAD2, CDC5L, UBE4B, TICRR, MAP7, LRRC8B, TRIP4, VCPIP1, ZC3H7B, TIMM44, EPS15, CLTA, STRBP, HMGXB3, EIF3I, CNKSR3, TMEM245,
CCAR1, IGF2BP3, LARP1, TOR1AIP2, CFAP20DC, TGFBR3, ZCCHC7, RPL19, KMT2A, NSUN2, H2AZ2, FOSL1, RERE, CCNA2, IREB2, HECTD4, ARIH1, CEP350, CRK, MEIS2, SH2B3, MTOR, SLC7A11, RNASE3, TOMM70,
FAM222B, GCLM, ALDH1A2, SLC25A1, TYW1, AFF1, CPSF2, RFC2, XRCC4, FDPS, SSBP3, TKT, TNFRSF10A, VWA8, OSBPL8, ADD1, DIS3, ACACA, CHD9, KIF21A, KATNA1, SLC38A1, NARS2, YES1, TBC1D5,
FUCA2, LPIN1, NT5C2, RANBP10, NEK1, SRSF4, TTLL10, PRPF39, TCF25, BTRC, DMXL1, NANS, WRN, TTI1, LYN, PARD3, PSMD5, SON, SGMS1, CYB5R4, PRKCSH, DSCAM, TAF12, SQLE, H2AC6,
UBA2, LMBR1, PPARD, SIK3, PKN2, STX2, MUSK, VPS51, EML4, CBFA2T2, RC3H2, RPS2, FSCN1, PPP2R5A, FBH1, SEMA4B, CCT8, NSD3, MSN, NUP107, CLINT1, NFATC3, NSMCE2, ASCC2, MAP4,
USP39, HIPK2, ZNF782, USP32, ABCC4, IMMP1L, ZNF609, CCDC47, GRB2, OGA, SHLD1, LDLR, SLC20A2, ARIH2, ANK1, ZNF654, ASAP1, FBXO17, RBM6, ETF1, GLYR1, VIRMA, DCBLD2, TAF1, DYRK1A,
PAN3, BAZ1B, PRRC2B, PPP1R12A, RNF138, SS18L1, GATD1, AK1, DIDO1, R3HDM2, FAM178B, KDM4C, LYRM4, CNOT6, UBE3A, ERV3-1, RPRD1A, KLHL5, RCOR1, MIA3, ARL15, TENT2, NUP153, FAM117A, LRRFIP2,
TRIM5, FAM13A, HNRNPF, EIF2B3, CERT1, REV3L, AP3B1, EIF5AL1, ZNF148, CNOT1, UBR5, GMPR, JAK2, CXXC5, KMT5B, VWDE, GTF2F2, CENPC, DDHD2, TAF3, RBM14-RBM4, TLN1, ATF7IP2, PLCD1, BRAF,
TFCP2, SREBF2, SLC25A13, NCOR1, HIC2, KAT6A, NUFIP2, ABHD18, CCM2, RBL1, SCYL2, KDM5B, ZNF621, IP6K2, NUDC, TASP1, DNA2, CDC27, ARHGAP11A, CDR2, PRELID1, DNASE2, GYPE, SLC3A2, PPIG,
EVL, DIP2B, RAB22A, CISD2, HP1BP3, PTK2B, GNA12, PACS1, ACSS2, RPTOR, DNAJC3, MCCC2, PCDH9, KIF2C, GDA, VRK2, UBR1, TNPO1, HNRNPUL1, SRRM2, KNL1, TNPO2, MYO9A, USO1, AKR1B10,
MAML1, TMEM39A, CRPPA, SSRP1, MSL2, CPED1, CHD3, RPS5, OSBPL3, WDFY2, CHD7, GDI2, LIMA1, SUPT16H, THOC1, NAV1, MTPN, MYO1D, TEAD1, ACBD6, CGGBP1, CD55, BCKDHB, SLC35B4, STK11,
SPPL3, RAB35, ASPH, GOLGB1, MEF2C, MED13, ST3GAL3, NUP210, MTF2, SUN1, GOLT1A, ARHGEF12, UBAC1, RPS15, DCAF16, RPS19, COMMD7, CSPP1, FAAP20, CDC42BPA, KAT2B, GFPT1, TBC1D23, PCMT1, CLEC16A,
DDI2, L2HGDH, EIF3M, MFAP3, INTS6, BPTF, NAA15, ZMYND8, PANK3, TIMM17A, ZNF644, RHEB, SKA3, EPB41, GATAD2B, CBFA2T3, ANKRD23, FARS2, SLC30A5, DENND1A, DNAJC7, ABCB7, AGO2, FGF13, ANTXR2,
OXNAD1, TTC14, GGA2, ZC3H3, SCD, CTPS1, MAP3K5, FDFT1, OGT, APTX, CCNT1, CREBBP, RAVER1, H2BC8, ACAP2, ESRRB, RNF4, KMT2C, NCOA7, LMTK2, VGLL4, EEF1D, ABCF1, SLC4A2, GLB1,
LEPROT, SFPQ, ZYG11A, TCF3, LARP4, DIS3L2, PLEKHA5, TXNRD2, POLR2A, VPS13D, MCAM, GSPT1, ITFG2, IGF1R, HELZ, CUL2, UGGT2, DTNBP1, WDR44, SUSD6, SERF2, ABL1, DNAJC6, TSC2, SRPK1,
MORF4L2, KHDRBS1, KDM6A, ACTN4, TES, ACYP2, HSPB1, XRCC5, IMMP2L, RFWD3, XPO5, NUDCD3, HNRNPA2B1, FHIT, MECP2, USP25, APOO, CHLSN, SMC5, ATP6V1H, ETV6, TPR, TRAP1
